Gene set: Transmembrane Receptors Encoding Genes Enriched In OPCs PMID25186741
Species: Mus musculus
Database: Enrichr library HDSigDB Mouse 2021
Study: PMID:25186741
Set type: gene signatures collected for Huntington's disease research
Resource: https://www.hdinhd.org/

Genes (20):
- Adora1 (adenosine A1 receptor)
- Calcrl (calcitonin receptor-like)
- Chrna4 (cholinergic receptor, nicotinic, alpha polypeptide 4)
- Gabra3 (gamma-aminobutyric acid type A receptor subunit alpha 3)
- Gfra1 (glial cell line derived neurotrophic factor family receptor alpha 1)
- Gpr17 (G protein-coupled receptor 17)
- Gria3 (glutamate receptor, ionotropic, AMPA3 (alpha 3))
- Gria4 (glutamate receptor, ionotropic, AMPA4 (alpha 4))
- Grik3 (glutamate receptor, ionotropic, kainate 3)
- Grik4 (glutamate receptor, ionotropic, kainate 4)
- Grin3a (glutamate receptor ionotropic, NMDA3A)
- Il1rap (interleukin 1 receptor accessory protein)
- Itgav (integrin alpha V)
- Lypd1 (Ly6/Plaur domain containing 1)
- Omg (oligodendrocyte myelin glycoprotein)
- Oprl1 (opioid receptor-like 1)
- Pdgfra (platelet derived growth factor receptor, alpha polypeptide)
- Plxnb3 (plexin B3)
- Sema5a (sema domain, seven thrombospondin repeats (type 1 and type 1-like), transmembrane domain (TM) and short cytoplasmic domain, (semaphorin) 5A)
- Sstr1 (somatostatin receptor 1)
